Gene list: Cyclophosphamide GL261 tumors in scid mice GSE71491
Species: Mus musculus
Database: Enrichr library RNA-Seq Disease Gene and Drug Signatures from GEO
Study: GSE71491
Set type: genes differentially expressed between conditions of a GEO RNA-seq study
Resource: http://www.ncbi.nlm.nih.gov/geo/

Up-regulated or higher (498):
Dhrs3, Adamts2, Chd3, C1qb, Ctsa, Ptgfrn, Capzb, Sat1, Unc93b1, Ctsk, Igf1, Laptm5, Mxra8, Cyba, Tlr13, C3ar1, Ctss, Lama4, AI607873, P2rx4, C1qa, Cd68, Actg1, Mpeg1, Pygm,
Inpp5d, Stat2, Vcan, Cybb, Ly6a, Csrp1, Apod, Pcolce, Fbn1, Ms4a6c, Tnfrsf1b, Pltp, B4galt1, Wls, Sash1, Gda, Sdcbp, Vat1, Shisa5, Selplg, Anxa1, Atp13a2, Clec7a, Lsp1, Rrbp1,
Sparc, Itpripl2, Oas2, Hspg2, Adcy7, Ms4a7, Ucp2, Lamb2, Tcirg1, Ly6e, Scarb2, Lyn, Ccl8, Cpt1a, Fes, Plekho2, Siglec1, C4b, Fcgr3, Nbl1, Fermt3, Ltbp3, Fcgrt, Tgoln1, Ca3,
Trim30a, Rsad2, Slit3, Fcer1g, Trf, Tgfbi, Ctsh, Uba7, Col4a1, Laptm4a, Serinc3, Rab11fip5, Cxcl12, H2-Q6, Col1a2, Emp1, Sh3pxd2b, Cilp, Il6st, Dpt, Fabp4, Apoe, Zcchc24, Cygb, Plau,
Rassf4, Grina, Cyth4, Ttn, Mfap4, Fcgr2b, Ctsd, Cd53, Nucb1, Acp5, Csf1, Myh4, Sh3pxd2a, Gpx1, Mrc2, Cxcl14, Tgm2, Aplp2, Sdc1, Trem2, Gm13394, Susd6, Ctsb, Islr, Cfd,
Thbs2, Cfb, Lyz2, Pdgfrb, Col3a1, Maf, Cd93, Itgb2, Hexa, Cndp2, Ahnak, Aspn, Mmp19, Cd72, Ms4a6b, C1qtnf3, Ifit2, Rin2, Man2b2, Ptafr, Sirpa, H2-Q7, Prnp, Znfx1, Col15a1,
Lamp1, Ccn2, Fcgr1, Hp, Col5a3, Pdpn, Tyrobp, Lbh, Myl1, Col8a1, Slc11a1, Gvin2, Man2b1, Pld3, Lcp1, Tapbp, B4galt5, Trafd1, Colec12, Myo1f, Ptpn6, Rasa4, Apobec1, Serping1, Lgmn,
Vsir, Sidt2, Cwc22, Tnnt3, Oasl2, Gzmb, Grn, Iigp1, Nid1, Ifi202b, Gbp4, Cd34, Clec4a1, Hmox1, Fgl2, Cpxm1, H2-Ea, Lipa, C1s1, Mndal, Ninj1, Fth1, Plin2, Tpm3, Thbs1,
Myh9, H2-T22, Parp14, Rap1b, Clu, Lamc1, Anpep, Sh3bgrl, Slc23a2, Zfp36l1, Csf2rb, Sprr2a2, Tnxb, Mafb, Ptprc, Tmsb4x, App, Actr3, Fndc3b, Cd74, Cdh11, Ppp1r18, Gabarap, Dab2, Mmp14,
Rps18-ps6, BC005537, Npc2, Slfn4, Efhd2, Col5a2, Ftl1, Arrb2, Stat1, Pla2g7, Gm42927, Fbln1, Slfn5, Lgals3, Tcn2, Arhgdib, Fn1, Jak1, Acp2, Btg1, Fbln2, Gnai2, Ckm, Timp3, B2m,
Cxcl16, H2-Q4, Sulf1, Scd1, Ifi44l, Phlda3, Itm2b, Tm4sf1, Loxl1, Vcam1, Cd44, Igfbp4, Pbxip1, Lamp2, Olfml3, Ms4a6d, Rgl1, C1ra, Atp2a1, Gvin1, C2, Creg1, Slc15a3, C1qtnf6, Plac8,
Chit1, Csprs, Klf4, Ahnak2, Ifit3, Pla2g15, Ifi204, Tln1, Timp2, Rnase4, Ly6c1, Tmem86a, Atp6v0c, H2-Ab1, Rac2, Igf2r, H2-T23, Angptl2, Fzd1, Csf2ra, Abi3bp, Nfe2l2, Il10ra, Tbc1d2b, Niban2,
Dcn, Ski, Tnfaip2, Fgfr1, Aebp1, Lpl, Irf7, Ifi44, Acta1, Iqgap1, Lamb1, Antxr1, Col5a1, Tgfbr2, Coro1b, Rsrp1, Lox, Plek, Pdgfrl, Gzmd, Pirb, Ms4a4c, Ubc, Ifi30, Mx1,
Lrrc15, Ace, Spon1, Sod3, Palld, Mfap5, Fyb1, Mrc1, Ctsc, Rps2-ps10, Cd248, Ecm1, Plxna1, Rgs2, Serpine2, Sgpl1, Slc43a2, Sned1, H2-Aa, Fndc1, Col12a1, Klf6, Ctsz, Ccl6, Syk,
Akr1a1, Cd84, Prkcd, Kctd12, Nrp1, Col14a1, S100a11, Myo1e, Lum, Stab1, Akap13, Tmem106a, Lbp, Mmp12, Clec12a, Samhd1, Pros1, Bicc1, Igfbp7, Bgn, Fxyd5, Txnip, Ly86, Bcl2a1b, Myof,
Col6a3, Sp100, Pld4, Rcn3, H2-D1, Mmp3, Serpinb6a, Gm2a, Spi1, Abr, Lilrb4a, Tnc, Lgals3bp, Abca1, Trp53inp1, Man2a1, Marcks, Rpl3-ps1, Igfbp3, Slc29a3, Igtp, Fstl1, Slfn2, Zfp36l2, Nckap1l,
Sema4d, Serpinf1, Ccl9, Cd47, H2-Eb1, Pik3cd, Ifi203, Ptprj, Ctsl, Bmp1, Eng, Il4ra, Cebpa, Litaf, Cxcl9, Ccr2, Gsn, Coro1a, Gas6, Lasp1, Col6a1, Selenop, Gzmc, Col6a2, Thy1,
Mmp2, Igfbp5, Mcl1, Itm2c, Msn, Mmp13, Sfrp2, Adamts15, Arl4c, Itgam, Pi16, Pea15a, Loxl2, Gbp9, Arpc2, Adam8, Adgre1, Rhob, Gusb, Cald1, Sp110, Abcg1, Ehd4, Sdc3, Anxa2,
Ccr5, Lilrb4b, Cfp, Zbp1, Anxa5, H2-T27, Col4a2, Htra3, Ly6c2, Pmepa1, Gns, Gpx3, Hexb, Spp1, Cdkn1a, Plxnd1, Postn, Itgb5, Ccng1, Vcp-rs, Itgax, Ccdc80, Tns1, Cst3, Psap,
Xdh, Themis2, Arhgap45, C3, Irf8, Gja1, Ccnd2, Gpc1, Csf1r, H2-K2, H2-Q2, Cavin1, Itm2a, H2-K1, Svep1, Hcls1, Arap1, Oasl1, Lrp1, C1qc, Cotl1, Loxl3, Cfh

Down-regulated or lower (496):
5031439G07Rik, Abce1, AC149090, Aco2, Actb, Aebp2, Ahcy, Aldoa, Ammecr1, Anapc1, Anp32b, Apobec3, Arf1, Arhgap35, Arhgdia, Arl5a, Arpc1a, Arpc1b, Atad2, Atf4, Atp5f1a, Atp5f1b, Atrx, Bcan, Bcas1,
Bclaf1, Bpgm, Btf3, Bzw1, Cad, Camsap2, Canx, Caprin1, Cav2, Cbx3, Cbx5, Ccnd1, Ccnd3, Cct2, Cct3, Cct4, Cct5, Cct7, Cct8, Cdc20, Cdk16, Cdk2ap1, Cdk4, Cenpa, Cep85,
Cers2, Chchd2, Chd7, Chd9, Clint1, Clstn1, Cnbp, Cnmd, Cnot1, Cnot6, Cnp, Col11a1, Col11a2, Col16a1, Col18a1, Col2a1, Col9a1, Col9a2, Col9a3, Coro1c, Cs, Cstb, Ctbp1, Cyfip2, Cyp51,
Nopchap1, Ddb1, Ddost, Ddr1, Ddx17, Ddx21, Ddx3x, Ddx5, Dek, Dgkq, Dhcr24, Dhx15, Dhx9, Dnmt1, Drosha, Dst, Dynll1, Ebna1bp2, Eef1b2, Eef1d, Eef1g, Eef2, Eif1, Eif1ax, Eif2s3x,
Eif3a, Eif3b, Eif3c, Eif3d, Eif3e, Eif3h, Eif3i, Eif3l, Eif4a1, Eif4b, Eif4g1, Eif4g2, Eif4h, Eif5a, Eno1, Eprs1, Eps8, Erbb3, Erdr1x, Ero1a, Ewsr1, Fasn, Fgfrl1, Fkbp1a, Fkbp4,
Fscn1, Ftsj3, Fubp1, G3bp1, Ganab, Gapdh, Gars1, Gatm, Gjc3, Gm10123, Gm10163, Gm10275, Atp6-ps, Uba52rt, Gm15427, Gm15459, Gm15500, GM20390, Gm7336, Gm7536, Gm9794, GM9864, Gnptab, Got2, Gpnmb,
Gpr17, Grik3, H1f0, H2az1, H3f3b, Hcfc1, Hdgf, Hid1, Hint1, Hjurp, Hmga1, Hmgb1, Hmgb2, Hmgn2, Hnrnpa1, Hnrnpa2b1, Hnrnpa3, Hnrnpab, Hnrnpdl, Hnrnpf, Hnrnph1, Hnrnpk, Hnrnpl, Hnrnpm, Hnrnpu,
Hsp90aa1, Hsp90ab1, Hsp90b1, Hspa4, Hspa5, Hspa8, Hspa9, Hspd1, Hspe1, Huwe1, Hyou1, Impdh2, Ipo5, Ipo7, Irgm1, Itga4, Itpr2, Jmjd1c, Kdm5c, Kif24, Kmt2d, Kpna2, Kpnb1, Krt8, Larp1,
Larp4, Lars1, Lars2, Ldha, Ldlr, Lgals1, Lmnb1, Lrp6, Lrrc59, Maged1, Map4k4, Matr3, Mcm5, Mcm6, Mcm7, Mdh2, Mdn1, Me2, Metap2, Mid1, Mif, Mki67, Mmp15, Morf4l2, Moxd1,
Mrfap1, mt-Atp6, mt-Co1, mt-Co2, mt-Co3, mt-Cytb, mt-Nd1, mt-Nd5, Mt2, Mtdh, Mthfd1l, Mybbp1a, Myo5b, Myrf, Naca, Nap1l1, Nav3, Ncald, Ncapd2, Ncaph2, Ncor1, Neb, Nedd4, Neto1, Nhsl1,
Nipbl, Nme2, Noct, Nolc1, Nono, Nop56, Npm1, Nsd2, Nucks1, Nucleolin, Oaz1, Odc1, Ogt, Olig1, Olig2, Otof, P4hb, Pa2g4, Pabpc1, Pabpc4, Paics, Parp1, Pcbp2, Pcbp4, Pcdh17,
Pcdhgc3, Pcna, Pcyt2, Pdha1, Pebp1, Dcaf8l, Pfkl, Pgk1, Phactr4, Phb2, Phldb1, Piezo2, Gpi1, Pim3, Pkm, Plagl1, Plekhb1, Plp1, Plxnb3, Ppfibp1, Ppia, Ppp1cb, Ppp1r16b, Ppp2r1a, Prmt1,
Prpf8, Prrc2a, Prrc2c, Psat1, Psmd3, Ptbp1, Ptbp3, Ptges3, Ptma, Ptpn14, Ptprz1, Ifi213, Qki, Rab3gap1, Rack1, Rad21, Rad23b, Ran, Rap1gap, Rars1, Rbbp4, Rbbp7, Rbm3, Rcc2, Rcor2,
Reln, Reps2, Rnf144a, Rnf213, Rpl10, Rpl10-ps3, Rpl10a, Rpl13, Rpl13a, Rpl14, Rpl15, Rpl15-ps3, Rpl17, Rpl18, Rpl18a, Rpl19, Rpl21, Rpl22, Rpl23, Rpl23a, Rpl26, Rpl27-ps3, Rpl27a, Rpl28, Rpl29,
Rpl3, Rpl30, Rpl31, Rpl32, Rpl34, Rpl36, Rpl37, Rpl37rt, Rpl38, Rpl4, Rpl41, Rpl6, Rpl7, Rpl7a, Rpl8, Rpl9, Rplp0, Rplp1, Rplp2, Rps10, Rps11, Rps12, Rps12-ps3, Rps13, Rps14,
Rps15, Rps15a, Rps16, Rps16-ps2, Rps17, Rps18, Rps19, Rps2, Rps20, Rps21, Rps24, Rps25, Rps26, Rps27a, Rps28, Rps3, Rps3a1, Rps3a2, Rps4x, Rps5, Rps6, Rps6-ps4, Rps7, Rps8, Rps9,
Rpsa, Rpsa-ps10, Rrm1, Rrp1, Rtcb, Scrib, Sec16b, Sec61a1, Serbp1, Serinc5, Serpina3n, Set, Sf3b3, Sfpq, Sgip1, Shmt2, Slc16a3, Slc25a3, Slc25a5, Slc26a2, Slc2a1, Slc30a4, Slc38a1, Slc38a2, Slc38a6,
Slc7a1, Slc7a5, Smarca5, Smc4, Smoc1, Snd1, Snrnp200, Snx30, Sox10, Sox2, Sox6, Sqle, Srebf2, Srrm2, Srsf1, Srsf2, Srsf3, Ssrp1, Stip1, Strap, Stt3a, Sub1, Sumo2, Sympk, Syncrip,
Syt4, Sytl2, Tardbp, Tars1, Tcf12, Tcp1, Tmem278, Tmem63b, Tmpo, Top2a, Tpi1, Tpt1, Tpt1-ps3, Trim28, Tspan4, Tuba1a, Tuba1b, Tubb5, Tubb2b, Tubb4a, Tulp4, Txn1, Txnrd1, U2af2, Uba52,
Ube2s, Ubr5, Uchl1, Ugdh, Uhrf1, Vars1, Vcp, Vdac1, Wdr31, Xpo1, Xpot, Ybx1, Ybx3, Ywhae, Ywhag, Ywhah, Ywhaq, Ywhaz, Zfp609, Zfp706, Zwint
